Organism: Homo sapiens
Source: Enrichr library LINCS L1000 Chem Pert
Set type: genes differentially expressed after treatment with a drug or compound
Resource: https://clue.io/

Up-regulated or higher (68):
- AGER (advanced glycosylation end-product specific receptor)
- ALDH1A3 (aldehyde dehydrogenase 1 family member A3)
- AP2B1 (adaptor related protein complex 2 subunit beta 1)
- APOC4 (apolipoprotein C4)
- APOD (apolipoprotein D)
- ARHGAP11A (Rho GTPase activating protein 11A)
- ARHGAP19 (Rho GTPase activating protein 19)
- ASRGL1 (asparaginase and isoaspartyl peptidase 1)
- ATP6V0A1 (ATPase H+ transporting V0 subunit a1)
- BIRC5 (baculoviral IAP repeat containing 5)
- C2CD2L (C2CD2 like)
- CALU (calumenin)
- CAND1 (cullin associated and neddylation dissociated 1)
- CAPG (capping actin protein, gelsolin like)
- CAPN9 (calpain 9)
- CASQ2 (calsequestrin 2)
- CCND2 (cyclin D2)
- CDH6 (cadherin 6)
- CDYL (chromodomain Y like)
- COCH (cochlin)
- CYP1A2 (cytochrome P450 family 1 subfamily A member 2)
- CYP2W1 (cytochrome P450 family 2 subfamily W member 1)
- DCAF11 (DDB1 and CUL4 associated factor 11)
- DECR2 (2,4-dienoyl-CoA reductase 2)
- DICER1 (dicer 1, ribonuclease III)
- DOCK6 (dedicator of cytokinesis 6)
- DTX2 (deltex E3 ubiquitin ligase 2)
- DYNC1LI2 (dynein cytoplasmic 1 light intermediate chain 2)
- ENDOU (endonuclease, poly(U) specific)
- ERAL1 (Era like 12S mitochondrial rRNA chaperone 1)
- F3 (coagulation factor III, tissue factor)
- GLO1 (glyoxalase I)
- GNG5 (G protein subunit gamma 5)
- H4C3 (H4 clustered histone 3)
- HSPA1L (heat shock protein family A (Hsp70) member 1 like)
- HTR3A (5-hydroxytryptamine receptor 3A)
- ICMT (isoprenylcysteine carboxyl methyltransferase)
- ID4 (inhibitor of DNA binding 4)
- IER3IP1 (immediate early response 3 interacting protein 1)
- IFNGR1 (interferon gamma receptor 1)
- IFNW1 (interferon omega 1)
- IGFALS (insulin like growth factor binding protein acid labile subunit)
- INF2 (inverted formin 2)
- ITSN1 (intersectin 1)
- KARS1 (lysyl-tRNA synthetase 1)
- KIF1C (kinesin family member 1C)
- LIMK2 (LIM domain kinase 2)
- NOS2 (nitric oxide synthase 2)
- NOTCH2 (notch receptor 2)
- NPY (neuropeptide Y)
- NR3C1 (nuclear receptor subfamily 3 group C member 1)
- NR3C2 (nuclear receptor subfamily 3 group C member 2)
- NUDT18 (nudix hydrolase 18)
- PNLIPRP2 (pancreatic lipase related protein 2 (gene/pseudogene))
- PPFIBP2 (PPFIB scaffold protein 2)
- PPIA (peptidylprolyl isomerase A)
- PTMA (prothymosin alpha)
- RADX (RPA1 related single stranded DNA binding protein, X-linked)
- SHTN1 (shootin 1)
- TCF12 (transcription factor 12)
- TGFB2 (transforming growth factor beta 2)
- TMEM156 (transmembrane protein 156)
- TMEM97 (transmembrane protein 97)
- TSSK2 (testis specific serine kinase 2)
- WFDC8 (WAP four-disulfide core domain 8)
- ZBTB24 (zinc finger and BTB domain containing 24)
- ZNF512B (zinc finger protein 512B)
- ZNF821 (zinc finger protein 821)

Down-regulated or lower (178):
ASB1, DPF2, MAP2K5, ALX3, TSPAN3, STAT3, EPO, ABCA5, SKIC2, DCAF8, SYPL1, AMACR, CHIC2, USP14, CA12, ABCD2, ANGPTL2, HFE, BCAT2, HROB, HCG4B, ENTREP3, FKBPL, GNA12, JADE2,
PLCB3, TWF2, CYLD, DPP6, DCLK2, DENR, SLC29A1, LIPA, SLC19A4P, AP1M2, CYP3A43, TIMP2, GRIN2C, CD6, SMNDC1, JMJD6, ALOX5AP, DIRAS3, DNALI1, GATA3, KIF14, GABRE, DR1, CEP85, HEG1,
HDAC6, AMDHD2, ASPHD1, NNT, BASP1, FCHSD2, TMCO1, ASPN, CCNT2, P4HTM, FTCD, RALA, TASOR2, C3, APEH, AKAP13, HAND2, ARL1, EGFR, HLTF, AICDA, PSMD2, TOMM70, FGFR2, CREB3L1,
PSIP1, CENPM, SESN1, CCHCR1, ABCA6, CALU, ARID5B, ANK1, CREBBP, AOX1, PHGDH, GLUD2, YJU2, RAB3GAP1, ATG9A, ELAC1, HIKESHI, MYL9, HEMK1, GUCA1A, AUH, CENPC, ATXN7L1, EML3, NPRL2,
NMT1, JPT2, CASP3, DNAJA3, ALOX12, CYP4A11, GNAS, SORBS3, KHDC4, FOXO1, ARID4B, BNIP3L, SIKE1, CCR9, GAS2L1, DENND1C, DNAI2, AURKA, MNAT1, ANO2, ARHGAP32, CYP27B1, ESR1, IFNA2, ARPC2,
CALM3, BSPRY, ANXA5, KLHL21, DAAM1, HOXA2, SGCB, SH3BP5, ATP2C1, CCT8, DDIT4, ACAT1, PCM1, RPN1, DNAJC4, COL9A2, CASKIN2, ABCF1, ANKRD55, CA4, IPO9, DEGS1, HS3ST1, ADAM10, RHOV,
ASMT, CLEC16A, COPS7A, CMKLR1, HLF, CD86, NUSAP1, ARHGAP25, GJB1, EDNRB, STAT5B, CCN2, CROCC, TCERG1, GAS2, TSR3, EED, CTRL, BAD, ATP8B4, BCR, ZNF586, ICAM3, GRB10, HEBP1,
HAS1, FKBP4, GOSR2

Set: CPC014 HT29 6H-BRD-U00779237-10.0
